Organism: Homo sapiens
Source: BioGRID ORCS
Library: Toronto Knockout version 3 (TKOv3) (CRISPRn, knockout, Cas9)
Format: Pool, negative selection
Genes scored: 18053
Analysis: BAGEL
Study: Feng X (2022), PMID 35559673

Hits (2066):
BUB3, HSPA9, RPS11, ATP2A2, TLK2, RPLP0, RPL14, PSMB7, POLR2L, PES1, RAN, RPL8, UTP4, GPN3, NUP50, HSPA5, MAD2L2, SF3B3, INTS11, POLR3H, MRPL57, SF3A3, FTSJ3, POLR1B, TPT1,
HNRNPK, CCT3, RPL12, ALG1, ISG20L2, SS18L2, LSM2, SMC3, WDR1, RPL27A, PRPF38A, RPS3, ELL, RUVBL1, RACK1, EIF3A, CDC123, RACGAP1, PSMB2, WDR82, PSMC6, FBL, RPL11, CPSF1, MTG2,
PPP4C, PRPF8, SSU72, PSMB4, LONP1, VARS1, DOLK, RTCB, PSMG3, CCT2, DHX37, SPOUT1, DUT, PRMT5, SNRPD2, RPS5, RNMT, YARS1, ZNF407, EIF3I, DBR1, PRMT1, THOC3, PSMC5, ACTR2,
POP5, ALG2, PSMA6, DKC1, NUP93, TBCA, EIF3E, EXOSC4, DDX46, TRAIP, HINFP, CCT6A, EIF3D, RANGAP1, EXOSC5, PSMA5, RPSA, CENATAC, MRPL28, QRSL1, DAP3, POLR1A, PSMD14, PCBP1, XPO1,
NOP58, NLE1, VARS2, SMU1, ELP5, GUK1, KPNB1, EIF2S1, PHB2, SAE1, ALDOA, WDR74, TWNK, SAP18, POLR2F, ATP5F1B, URB1, COPA, NXF1, SUPT16H, FARSA, LRR1, SMC4, RRM1, NUDC,
MARS2, SLC35B1, RPP21, EIF3G, ATP6V0C, RFC5, CPSF4, NUP85, RCL1, CHORDC1, CSTF1, MED26, PSMD2, RNGTT, STAG2, WEE1, RPL38, CENPW, ATP5F1A, SF3B4, GINS2, RMP24, PLK1, DDX55, NUP133,
CCT4, SF3B1, ELOB, PSMB1, AARS1, RBM17, RARS2, TCP1, POP7, CENPM, EIF3F, EIF4A1, NOP16, PCNA, POLR2H, NGDN, SYMPK, NOC4L, EIF4A3, EIF2B5, CCT8, EIF5B, NUDT21, MPHOSPH10, OIP5,
DPAGT1, SRP19, MCM5, CDK7, TIMELESS, NHP2, SRP14, PSMA4, PARS2, CSE1L, CDT1, CDK1, RPL23, IARS1, RAD21, PPP1R8, NOB1, MRPS14, RPL7, DCTN5, WDR18, ESPL1, CCT7, EIF3B, CDCA8,
CFAP298, CDIPT, AFG2B, PRPF38B, IBA57, UTP20, NOL6, SNRPB, HEMK2, DDX11, CDC27, NUTF2, TSFM, TONSL, RAC1, LSM7, NAA25, RPL18, DHX15, STRAP, ACTR10, SKA2, PSMC2, MTOR, ATP5PO,
NAA38, ATP5F1D, MRPL44, GPN2, DHX9, DYNC1I2, POLR3C, GLRX5, MFAP1, MTPAP, EIF4E, GTF2A2, WDR33, GTPBP4, CENPN, RAD9A, SBDS, TARDBP, CDC45, SDE2, ALYREF, GPN1, SUPT6H, CSNK2B, EIF2B1,
UTP23, RBBP4, PSMA7, KIF23, HYPK, ACTR1A, MRPL38, RPLP2, BUD31, CENPC, RPS16, SF1, ETF1, NDUFA13, UBE2I, C1QBP, PSMA3, TRAPPC1, ABCE1, NUP205, DHDDS, NSMCE3, MRPL13, MOCS3, RPL36,
CACTIN, WDR77, RPS25, NCAPD2, MRPS12, DDX59, TIMM10, POLG2, SNRNP200, NVL, WDR43, SNW1, RUVBL2, GEMIN7, WAPL, VPS28, LUC7L3, TFB2M, TXNL4A, CFL1, MST1, PTPMT1, CHERP, NUP58, CKAP5,
CDCA5, SETD1A, DDX51, NEDD1, FXN, RRP9, RPL3, DTL, IPO13, TBCB, EXOSC7, NARS1, NXT1, RPL35A, KTI12, RAD17, CHEK1, CIAO2B, NUF2, CDC6, LARS1, IGF1R, ZNHIT2, MRPL34, NAA10,
EEF1G, TSR1, TOMM22, SEM1, THOC7, TAF13, PRIM1, DDX10, RPL10A, WBP11, TEFM, EIF2S3, NAE1, AURKB, DDX49, MRPL41, IMP3, TOP2A, INTS9, ELP4, PDAP1, BANP, UBE2M, GTF3C5, COASY,
CIAO1, HYOU1, LSM3, CTDNEP1, RPS2, TPX2, ANAPC4, RPS15A, VCP, SARS1, NIP7, GNL3, TSEN54, DDX21, PMPCA, MRPL15, RBBP5, PDCD11, PSMC1, RABGGTB, RBM25, CTCF, CTU2, POLR3A, SLC7A6OS,
HIRA, MRM2, CIAO3, METTL3, CDC37, BANF1, FARS2, THAP1, CHCHD4, NDC80, POLR2C, EIF1AX, TRMT5, RAD51D, GPS1, RAD51, VPS29, TRMT61A, KARS1, FEN1, CDC16, ADSL, NAA50, ELP3, MCM2,
EXOSC2, POLR3B, CHAF1B, MRPL45, RPL30, RPL31, TRMT112, ACTR3, ANAPC2, ZFX, HAUS3, KIF11, PSMD12, PSMD4, OGT, EEF2, SRBD1, MRPS11, POLE2, GRPEL1, CHAF1A, RPL18A, KRR1, MTREX, MNAT1,
SYS1, NUP62, TIMM44, RPL27, MEPCE, MIPEP, NOP9, TUBGCP4, DRD5, GEMIN8, MRPL21, NIPBL, GET1, MRPS34, IMP4, AURKAIP1, PPP1R11, PRPF4, PSMA1, DDX23, NUP155, COPS5, TUBB, SNRPA1, MASTL,
LTO1, MRPL35, CDK11A, RPS14, URB2, PSMD11, TBL3, ARL2, SKA1, PCID2, RPA1, SAMM50, RAE1, RRS1, ABT1, GARS1, CNOT3, ENO1, SSRP1, ORC6, ARPC4, ATP6V1B2, RPS9, TOMM40, PPP1R12A,
TARS2, AAMP, NOP56, THOC2, AASDHPPT, UTP15, NDUFB7, GTF2H3, CCT5, MED30, UQCRFS1, RPL35, PSMA2, MYC, HNRNPU, YJU2, DSCC1, DDX39B, ZNF574, RPS23, ELP6, GEMIN5, MED14, AFG3L2, CDC73,
TRIM37, UTP3, TTC27, RPP30, SNRPD1, DDOST, NELFB, RBM39, CDC5L, POLR1C, HAUS8, MLST8, MRPS35, DSN1, MAK16, VMP1, CINP, NOL9, PAFAH1B1, PABPN1, POLR2D, HEATR1, EIF3H, MMS22L, THG1L,
MED18, HAUS4, PFDN2, MRPL33, ANAPC11, CHTF8, BUD23, PRPF3, FARSB, KIN, PKMYT1, GTPBP8, PELP1, RPN1, SUPV3L1, TAF7, NEDD8, MRPS24, SMNDC1, GMPPB, TDG, RAD1, SKA3, TOP3A, PTPN23,
RMP64, RFC3, PNPT1, TRAPPC4, RPP14, NDOR1, HSCB, KNTC1, SMC1A, AIFM1, BRF1, NSF, EFTUD2, SF3A2, HUS1, TIMM13, RPF2, TICRR, TEN1, PPIL4, RPA2, PSMD6, RPS13, MRPL53, WDR75,
GET3, SUGT1, NDUFB10, FDXR, NUP214, POLD2, TAF5, RIOK2, NAA20, DDX24, IPO7, MRPS16, FAU, CEBPZ, HDAC3, QARS1, KAT8, RTEL1, SART3, UTP6, WDR12, CCDC86, ECD, HNRNPL, SUPT5H,
RNF8, DDX3X, TAF12, ALG13, RPS19, LSM6, DNAAF10, PRPF19, ATL2, DIS3, YTHDC1, MCMBP, ERCC2, RPS19BP1, POLRMT, SLC35A1, MED11, CDK9, RPP25L, CUL1, MED13L, YARS2, METTL16, LCN8, NUP43,
BYSL, UBA52, PLRG1, TRAPPC3, CPSF6, TAF6, LAGE3, MRPL11, LAMTOR5, ZSWIM8, HSD17B10, MAP2K7, BUB1B, POLR2E, CUL3, TUFM, MRPL22, HARS2, CENPA, ANKRD49, GFER, PSMC3, KDM2A, OXA1L, KIF18A,
RFT1, JUN, ILF2, PRPF40A, DDB1, SRP9, SMS, LYRM4, PREB, WDR46, PTPA, ILK, PNN, SNU13, ROMO1, DAD1, MCRS1, SRSF11, NCBP2, ILF3, PDPK1, LSG1, ACTL6A, PSMD7, RRM2,
RPP38, MRPL12, EEF1A1, MIS18BP1, CDC20, TFAM, FNTB, LARS2, PWP2, POLE, GAPDH, CLNS1A, CENPT, ZNF207, SRSF1, PSMD13, INTS8, HGS, TUBG1, SMARCD1, EIF6, GTF2E2, NPLOC4, TUT1, NUS1,
ATP6V1A, CCNK, TRAPPC11, NDUFS2, DDX6, PPA1, POLR2G, TRRAP, PUF60, DCAF13, TEDC1, ARCN1, DDX56, TBP, SEC61A1, WDR24, MRPS30, PDRG1, DHX33, WARS2, TELO2, HSPA14, COA7, CDC23, RPS18,
EXOSC3, PMPCB, RNF168, DTYMK, UQCRC1, NAT10, DOHH, DEXI, UTP11, UPF2, MRPL14, TSEN2, RPP40, CDC7, MRPS18B, MCM4, RIOK1, ERH, CDC42, MRPL47, NPAT, RIC8A, UBL5, PAK1IP1, PCF11,
SBNO1, NOP2, WDR70, CDK12, DHPS, ZZZ3, PHAX, PSMB5, COX7C, POLR3K, LIN52, RPA3, CUL2, AURKA, RPL10, RCC1, LCN6, TRIT1, RFC4, SNUPN, WBP1, SPC24, DMAP1, NOL11, VPS35,
CCNC, RPL4, RPS8, COA6, PSMB3, DDX20, SPEN, XRCC6, AQR, EIF2B3, POLD3, FCGR1A, LCN1, EFL1, PCBP2, LETM1, MRPL37, RAD51B, LTV1, SLC22A31, SDAD1, LCN10, DGCR8, UROD, APOLD1,
DNAJC17, RABGGTA, RNPC3, NSMCE2, METTL1, PFN1, EIF3M, MRPS23, GEMIN2, SUDS3, DDX54, FBRS, NACC2, ACTR6, WDHD1, CTNNBL1, SHQ1, EEFSEC, MRPL39, UBA3, HAUS6, RPL34, ZPR1, NUBP1, DYNLRB1,
PDE12, PPP2R1A, RCC1L, INTS3, PELO, WDR5, EMC1, TUBGCP3, RFC2, ANKLE2, DRAP1, RRN3, SRRM1, SF3B5, MAT2A, YRDC, MAU2, DONSON, RPL15, MARS1, GATB, XRCC5, NDUFA11, EXOSC8, FCF1,
HAUS5, RPL28, CENPI, PSMD8, RPLP1, NUCLEOLIN, ANAPC1, INTS4, SRSF3, EIF2B2, NOL10, U2AF2, XRN2, EXOC4, SEC16A, MRPS10, MRPS21, MOB4, TSR2, RABL6, UBA2, DNTTIP2, ANAPC5, PSMD3, CARS2,
ARF4, MRPS6, TFB1M, PRUNE1, MRPL2, NOC3L, CDC40, CTDP1, EIF3J, XRCC3, CNPY2, RPS29, NUP98, PTCD3, MRPL51, MSTO1, COPB2, TAF11, MAD2L1, LSM10, DHX8, DARS1, COX15, RNPS1, TUBE1,
RERE, OTUD5, ISCU, SACM1L, RANBP1, NAA35, UQCRH, NRF1, SNRNP40, NDUFAB1, KIF22, ZCCHC9, RPE, RPL37A, RPUSD4, EIF5, MZT1, TAF10, DDN, NDUFAF3, CMPK1, USP10, RRP1, EXOSC10, NAA30,
PDCD5, NCAPH, ZNF830, COPS3, WDR25, NOL7, RPTOR, SPCS2, TRNT1, CWC22, TLN1, NSMCE1, RPN2, TINF2, MED17, TRMT6, USP5, AFG2A, XPO5, TPR, COPB1, COX5B, NCBP1, EIF1AD, NUP188,
THOC1, LAS1L, HACE1, CRNKL1, COX5A, TMEM151A, TAF1C, MRPL10, MRPL48, SMG5, YY1, CTPS1, TAF3, PKM, NUP88, DHFR, TDP2, CLIC3, CCNH, MED20, GTF2A1, EIF4B, NONO, CPSF3, LPAR2,
NFS1, PLK4, DDX41, TIMM23, TIPRL, BAP1, SEC63, CHCHD1, NDUFB9, EIF2S2, DPH3, DCTN6, PSMD1, XRN1, C19orf25, INTS2, NOPCHAP1, RPF1, CENPK, MCM3AP, VPS72, C1D, RIF1, VENTX, YAP1,
UBR4, THAP12, TEX10, MAN1B1, MRPS18C, MRPL3, TXNL4B, YEATS4, MRPS2, NSL1, NUDT17, RNASEH1, YKT6, DNAJA3, PSMG4, NOC2L, NCKAP1, SNAPC2, PDE4DIP, COPE, PPIL2, BCS1L, SERBP1, GGPS1, DR1,
PSMC4, MAP3K11, HAUS1, SRSF7, MTG1, KIF2A, DCTN3, KRI1, SNRNP27, GINS3, CRCP, DDX27, OPA1, TTI1, MED8, MRPL18, RPAP1, RRP7A, TRNAU1AP, PRELID3B, POLR3E, DCTN2, MSRB1, PAXBP1, RBM22,
TBCC, NCAPG, RHOA, ZBTB11, VPS13D, COPS6, ARNT, SNRNP70, ARF1, CPSF2, EIF1, LRPPRC, CSTF3, HSP90B1, TNPO1, PPP1CB, ZNHIT3, NCAPG2, RPS3A, NXPH4, PDCD2, COQ4, ZWINT, IQGAP3, UBR5,
HCN3, MRPS7, ZFC3H1, HJURP, KANSL2, TIMM22, YAE1, MCM6, PMF1, DNAJA4, AKIRIN2, SRPRA, HUWE1, INHBE, HNRNPH1, DARS2, UPK3BL1, NOP14, DIPK1B, EFNA3, ARF3, GTF2F2, SETD2, SUPT4H1, CTC1,
CBLL1, PDCL, COX6B1, VPS25, SCAF1, NFYC, INTS5, U2AF1, UBE2S, SF3B2, SPC25, TOP1, GTPBP10, PRORP, KATNB1, H2AZ1, DPH5, ESPN, TOE1, LCN15, FDX2, TPI1, ATP6V1F, INPP5E, ATP6V1D,
GPI, GTF2B, POP1, BCAS2, TAF8, CELA1, FLYWCH1, HARS1, KAT2A, GNB1L, ZC3H8, AATF, SMARCA5, ISCA1, NAB2, CIAPIN1, FMC1-LUC7L2, AHCY, DDX47, ARMC7, KANSL3, COX10, CTR9, MECR, XTBD1,
SETD1B, KANSL1, SRFBP1, B4GALNT1, FAM32A, HSF1, NSUN4, SNRNP35, NUP153, SARS2, RBM14, PPWD1, LARP1, SART1, ZC3H10, ATP6V1G1, PLEKHD1, RBM42, PPP1R2, SNRPF, COX11, TUBGCP2, ASH2L, POLR1G, CFAP20,
TRUB2, COPS8, MRPL17, TRIAP1, GTF2H1, C8G, PSTK, RBFA, WDR3, TRAPPC8, EIF2B4, SGF29, SOD2, MALSU1, CFAP410, EP400P1, PA2G4, UFD1, LARP4, PYM1, FFAR1, STIL, MED15, PIAS4, GSPT1,
ITGAV, SSR2, PPP6C, RPL13, NUFIP1, HPN, PRPF31, BRF2, TTI2, HS6ST1, DYNC1H1, RICTOR, ALG14, SF3A1, MFN2, TAF9B, C19orf53, TXN2, ZNF777, PI4KA, DIDO1, CRAMP1, TSLIG1, ERCC3, WDR36,
GOSR2, ITGB1, CIT, XRCC2, RBX1, PGS1, PAQR4, PISD, STT3A, NCF1, ARX, CCNA2, BRCA2, UTP14A, POLR2I, MIOS, APOC1, AIRIM, MZT2B, AVIL, TBCE, UAP1L1, ASNS, MMGT1, COPS2,
VMA22, ISCA2, COL5A1, LSM5, SRRT, TAF2, SDHC, DLST, VIRMA, EXOSC9, XAB2, RPL19, MRPS28, MED7, PDCD7, NELFA, LIAS, SAP30BP, MBD6, ATM, MRPL4, MRPL43, FAIM2, TEKT4, INTS6,
GLTP, DND1, BOP1, SP1, NDUFAF8, PLS3, DCAF7, NDUFS1, HJV, RPL13A, TMEM250, ATP5PB, MRPL42, SNAPC4, MIS18A, P2RX1, CFDP1, BAK1, RARS1, PSMG1, RNASEK, ACKR5, YTHDF2, MRPL54, SEPSECS,
TBCD, UBA1, RPL32, UBTF, CARM1, ARRDC1, INO80, ELP2, DHX16, TAF1A, GTF3C3, MAPT, ANKRD52, CD69, RANBP2, OSBP, KLF16, ORC1, FANCM, CHMP5, CLP1, PHC1, EXOSC6, PGGT1B, WARS1,
KPNA2, SIGLEC6, NAA40, MED24, PI4KB, TSLIG3B, MED10, NOLC1, SEC13, CDCA3, PGD, RBM48, EIF5AL1, FBXO5, DNLZ, NASP, HORMAD1, HIGD2B, COX17, ABCF1, UTP25, TACC3, IST1, HDAC8, DNM1L,
RPRD2, TAMALIN, NARS2, EARS2, KPNA6, NRDE2, GPKOW, TUBD1, YIPF2, TAF6L, MAD1L1, SCYL1, WASF2, ARGLU1, ARPC3, AP2S1, KIAA1143, RRP12, NME6, OGDH, PAXIP1, MRPL24, SETDB1, SMG6, SRP54,
FANCF, DDX5, A2M, THOC5, TIMM29, LSR, RHOT2, ANKRD17, CDC26, ATP6V0B, PYROXD1, DDX52, YBEY, ATP5PD, RANBP9, PSMB6, SMC2, GTF3C1, ATP5F1C, USE1, CAP1, POFUT4, NOM1, MTRF1L, INTS13,
NACA, WDR87, TIMM50, SKP2, FAAP100, CMTR1, PDCL3, TUBB4B, MCPH1, GADD45GIP1, CRKL, TTC4, GRWD1, C9orf78, NUP54, MRPS22, GRSF1, NDUFB11, CIMIP2A, RAB11FIP3, SMG7, ADAMTSL4-AS1, PHF2, CYP27B1, USP39,
SNIP1, SINHCAF, NUMBL, BCCIP, ABCB7, PIH1D1, REV3L, SNRPD3, REXO1, EMC7, ERCC1, POLR2B, ELAC2, RHBG, GFI1B, SEH1L, TRAF2, COX20, XPOT, ZBTB45, SLC34A3, SYCE2, POLR2K, TMA16, PNPLA7,
NGRN, NDC1, CYC1, TMEM258, DNA2, DBF4, ELOF1, LYPLA2, PFDN5, NELFCD, HIGD2A, MTHFD1, MCM3, BRIX1, SURF2, BUB1, YWHAE, MBTD1, CENPO, VDAC2, MRPL27, COPZ1, CENPH, KRTCAP2, NUDT4,
RPS27, PLEKHG2, UXT, POLA2, ZC3H18, SMC5, RADX, TSLIG3C, INTS1, TRAF7, PPP2CA, IPO11, FAM3C, CD8B, SOD1, PZP, SNRPE, HOXC5, SRCAP, GTF2H4, NRARP, UBE2Q1, C2CD4D, PRP4K, ZNF101,
MLF2, SAMD4B, CENPP, VOPP1, STAB1, MRPS31, CCNB1, SLITRK5, SH3GL1, SLC39A5, EXOSC1, TUBGCP5, NSMCE4A, PTBP1, ERAL1, PFKM, BRD8, ENTPD2, WHAMM, PPP1R35, G6PD, AFDN, ANTXRL, EPRS1, TTC1,
LEMD2, GNL3L, LMNB1, CELF5, WNT1, ATP6AP2, RNF4, SCO2, RAD51C, PALB2, GABPA, PMEL, SKP1, HAPLN2, PRKAG1, SCFD1, KNL1, SUSD3, LRCH2, GFM1, HMGCS1, ZRANB2, TAB1, NFE2, SLC50A1,
ORC2, SASS6, RAB1B, MRPL49, RTF1, SPDL1, TSEN15, MPP3, FANCA, MRM3, GLS2, UQCC2, RBMX, ACO2, ACVRL1, MED21, ERCC6L, PFDN6, HSP90AB1, ABHD11, USP7, MRPL50, NDUFV2, C16orf89, ENTR1,
DAZAP1, SRPRB, EXOC3, POLR1D, MRPS18A, HOXC10, TOMM70, CDK2AP1, H1-2, FANCD2, COG8, IPO9, DNASE2, RPL7A, FGFBP3, CACNB3, MATK, ZWILCH, BCL2L12, AKT1S1, CHMP1A, TRIM46, APOF, RMND1, SMG1,
NFATC4, INTS7, PWP1, E4F1, RPL39, UQCRB, TMEM79, HTATSF1, SKIC8, CTDSP2, OTUD4, NDUFB8, MINDY1, SLC9A3, PRCC, HPD, RPL5, CARD9, PNRC2, SEMA4A, WDR4, RTTN, CBLL2, GRB2, BRCA1,
PALM, GTF3C2, ARHGAP42, TANGO6, BRI3, ARPC2, ANXA9, DPP7, CASC3, GATC, PTTG1, MED25, RXFP4, SHLD2, ADPRS, VAC14, ELP1, RFWD3, TRIM43, TJP3, SYT11, DPPA3, TAGLN2, SFPQ, STAC3,
TOMM20, RNF113A, MRPL9, CENPL, PEX39, RPL41, TMEM204, MYG1, METTL17, SEC61B, RNASEH2A, VBP1, MYO1H, ZDHHC18, PLEKHM1, POLA1, CCDC47, FAM89B, NAPA, TUBA1C, CLCC1, PPIE, FOXM1, ZC3H11A, WDR55,
PNO1, CCAR1, WNT5B, LCNL1, AQP6, DEPDC1, COL1A1, RHEB, ANLN, MDN1, CHMP4B, SLC25A26, FURIN, NUDCD3, ANAPC13, TOR1A, GAL, EIF5A, SYT15, MAGOH, PPIH, PNKP, P2RX2, FANCC, MED6,
CARS1, SRSF2, ATXN7L3, SPCS3, PERM1, POLR1H, RMI1, NDUFA1, MED31, CHMP7, SRP68, PRPF39, BHLHA15, CAPZB, UNCX, GAR1, PHF12, NAF1, SON, RBMX2, MCM7, MRPL55, C1orf56, RRP15, REXO2,
TBC1D10B, ZBTB17, PSMD9, RXRA, PFDN1, PIM1, EWSR1, ELN, KCNK16, EIF4G1, TMEM167A, SNAPC3, TXN, UQCRC2, ABHD17A, DNAJB6, ZNF622, INCENP, DDX28, SCNM1, URM1, CD27, NDUFS3, NMT1, TEDC2,
GALNT6, PPP1R26, ALX3, DPH7, ACTR8, NOTCH2NLA, GMPS, NRDC, COPS4, DCLRE1B, PAIP1, FBXW5, CENPX, NECTIN4, CCDC183, PRR25, EXTL1, RPUSD3, ENY2, SYF2, PABPC1, VMA21, TRMT10C, RWDD4, WNK1,
CHMP2A, HSPA8, OXCT2, ADAT2, RSRC2, FBXL16, SAPCD2, POT1, ECHS1, HAGH, DNAJC19, THOC6, VHL, XYLT2, NT5C1A, AMHR2, SLX4, PET100, RBBP8, MTRFR, KIF5A, HEXIM1, ABCC6, CHST8, COA5,
IGFALS, NR2C2AP, FAM149B1, PPAT, SUGP1, ALG11, DDX42, MED12, TAMM41, IL12A, STIP1, RBM10, UBE2T, UTP18, IDI1, SRF, NDUFB2, GBF1, RNF208, ZNF236, NRL, GID8, IMPDH2, MMP17, SEMA3G,
CLTC, PTP4A2, FBXL12, DHX38, GCSH, STAT5A, MORN4, BRK1, EXD3, PPP1R15B, CHD1, CNKSR2, ZNF205, NDUFS5, PAF1, TXLNA, MBD3, CCDC17, MTIF2, ZW10, RNASEH2C, TKT, ZMYND10, PLA2G12A, PIP4K2C,
MAP3K7, MICOS13, ARIH1, NPL, MCM10, GADD45B, DNMT1, UNC45A, NKAPD1, MEX3A, HIP1R, COX6A1P2, DMAC2, TERF2, TMED2, GZMM, POLG, CTBP2, ZNHIT6, IDH3A, MIMS1, RPS21, ZNF76, GINS1, NOCT,
CTU1, B3GAT3, SLC35A2, DIMT1, MVD, SLC25A3, TMEM141, COQ5, BRD4, UBAP2L, PDK3, DIABLO, RBBP6, USP8, CALML6, DLL3, PARL, CCAR2, SEZ6, KXD1, ATRIP, INAFM1, PARD3, TMEM161A, CATSPERZ,
TEAD1, EED, MIS12, ENSA, CAND1, TMEM160, SLBP, OR2C1, BTAF1, TROAP, PPRC1, KLHDC3, DPY30, MTFMT, TNPO3, JMJD6, AQP5, CAMSAP1, BSDC1, SGO1, ESCO2, TYMS, LRRC73, EPS15L1, PLEKHO1,
BAZ1B, SREK1IP1, TOR1AIP1, KRT82, DNAJC9, SHE, AQP2, ARID3B, PITRM1, METRN, NDUFA6, KIAA2013, UBE2J2, USPL1, TMEM210, SLC6A8, IGBP1, LORICRIN, LRRN4CL, GPR137C, OPRD1, PTGDR, SLU7, NMD3, NDE1,
ROM1, SSBP4, SLC12A7, PIK3C3, LSM11, ZFR, RBM8A, UBE2C, STT3B, OXSM, UBE2L3, RNF40, ORC3, NTHL1, NSD1, DLGAP5, RNF20, WDR62, PGK1, ARHGEF17, DDX53, BRD9, PAICS, SFR1, RPAP2,
ZCRB1, GFM2, RHOG, NDUFB4, SLC35B2, GCN1, SPSB3, PRRC2A, YPEL5, TARS1, MGRN1, ACY3, KREMEN2, NCLN, COXFA4L2, SHLD3, TMEM242, DCST2, IGF2BP1, ETFBKMT, PTK2, PDIA3, MTX1, SP2, RPAP3,
OXLD1, ACAD9, MYBBP1A, IFT140, REST, DNAJC8, MRPL36, GON4L, NOSIP, DPF2, ATP6V1E1, ANTKMT, STAT6, DICER1, CXorf58, NIT1, DUSP13B, CSPG4, RBM15, FIP1L1, KIF20A, SLC25A33, NOL12, SGMS1, TFAP4,
GIPC3, CDK2AP2, CCDC22, DDX1, CPOX, TADA1, ATN1, TTC24, PDZK1, ZMYND19, RTN4IP1, KCNA3, RBM19, FBLIM1, NACC1, ZMAT5, NPDC1, AHSA2P, GNL2, ASF1B, KRTAP5-11, SELENBP1, PABPC4, TOR3A, ATP5MK,
TPSD1, PPP2R2A, METTL14, HEBP1, PRR12, PIAS3, STARD7, FAM186B, OLFML3, ZNF655, EID2B, RTF2, AGAP2, ATP6V0A2, TPSAB1, MYMK

Screen: Cell-essential genes in HEK293-A
Authors screened for genes essential in a WT HEK293A background
Cells: HEK293-A (Embryonic Kidney Cell Line)
Setup: Timecourse, 21 Days
Phenotype: cell proliferation
